Organism: Homo sapiens
Source: Harmonizome dataset LINCS L1000 CMAP CRISPR Knockout Consensus Signatures
Set type: gene perturbation
Association: gene-gene associations by differential expression of gene A following perturbation of gene B
Measurement: gene expression by L1000 assay

Increased expression (249):
IFI27, XIC, HOPX, DNAJA3, SPRED2, IFI44L, FIS1, PTHLH, GRAMD2B, BEX3, OXTR, TENT5A, KLK5, CD59, ISG15, IER5, AUTS2, EGR2, FBXO11, IFI44, FOXG1, CXCL13, ARPP19, SCGB1A1, ELL2,
HNMT, PDZD2, CP, IFIT1, ZMAT3, KRT17, MCL1, MX1, DNAJC12, AKAP12, FOLR1, RFTN1, ANXA3, TSPAN8, DOK5, CFH, S100P, TSC22D1, OAS2, TOX, TYRP1, ATF3, SERPINB5, CYP4B1, TNFAIP3,
CNOT4, RASSF2, RELB, TFAP2C, RXYLT1, MARCKS, SLC6A14, INPP4B, IL13RA2, KLF9, DRC9, GUSBP3, MNAT1, HMBOX1, EGR3, CCND1, BAALC, SNX11, SULT1C2, RHOC, ERGIC3, ARMCX2, SERPINA5, PSMB8, POPDC3,
LAMC2, GTF2H2B, ATXN1, SNAI2, LAPTM4B, F5, ARG1, IL6R, AICDA, NPIPB3, FZD3, ENSA, TXLNA, HOMER1, NRBF2, EFNB2, SLPI, TAC1, ITM2C, SLC7A11, BTG3, CEACAM6, SFTPA2, NEDD9, KIF3B,
ZBTB35, DENND4C, COPA, GBA1LP, H2BC12, CPB2, SSBP2, GPR87, ITPKB, TMEM100, HPS5, MPHOSPH8, HAL, GPR171, RIPOR2, THBS1, ZBTB10, DHRS2, LY96, PON2, TAGLN2, HERC6, ASS1, SELENOP, PLEKHA5,
CRK, MAP3K7CL, BCAT1, S100A2, IFI6, TAF1D, AMDHD2, PRSS21, ATF7IP, ACTR10, LAMB3, ADAM12, LYRM2, QPRT, MVP, RPS6KA2, ETNK1, EMP1, NOTCH2NLA, PHACTR4, GPR137B, MRPS16, ZNF281, TRAF3IP2, IL18,
FGF13, SSX1, ACP6, KCNN3, TP53I3, RNASE1, SFN, WASL, OPTN, AQP4, SLC26A3, IFIH1, ZNF267, PON3, FNBP1, ZNF426, EDN3, MAGT1, NKX2-1, ITM2A, PPP2CB, SRPX2, ATP9A, KLF4, IRF9,
FBXL12, MYO1B, HPGD, SLC25A6, KMT5B, EPAS1, RUNX3, H2BC5, STK17A, HTR2B, PEG3, EZR, CPS1, DKK3, RAB38, SLC17A5, ZKSCAN1, CTTN, KRT14, CD40, GADD45B, ZBED2, ALB, MECOM, ATF6,
LPCAT1, MUC16, PPP2R2B, FKBP11, TSC22D2, SCRG1, INTS6, ATOX1, LANCL2, SLC12A2, LINC00623, FADD, CLNS1A, ZNF652, CXCL2, TNFRSF12A, ATP6V1G1, AOX1, VCL, FABP7, AMIGO2, ETNPPL, DYNLT1, H2AC6, AKIRIN1,
SF3B5, IL1A, TRIB3, RAB32, UGT2B4, FXYD3, DIO2, ZNF277, PLAGL1, ARPC5, FHL2, PHLDA1, UBE2H, TSPAN31, ST6GALNAC5, NAP1L3, REL, RAB11FIP1, STON1, LYPD1, PSG5, ANO1, KDM5A, PPP1R11

Decreased expression (249):
S100A8, CDC20, RPS4Y1, BMP4, LYZ, FBLN1, DES, SFRP1, HS2ST1, CEBPA, P3H2, S100A9, NDRG1, S100A4, SLC6A8, SERPINF1, CFD, LMNB1, TMEM158, LAMB1, CXCL14, PRKAR2B, C3, PCP4, IPO13,
TFF3, CTSZ, IMPA2, DEGS1, PROM1, CNPY3, H2AZ2, BGN, SORBS1, RAPSN, TGFB1, CD74, MAZ, BAHCC1, ZBTB18, RAP1GAP, IDH2, PPP1R1A, NID2, FASN, SLC3A1, TOP2A, AEBP1, MPP1, TBC1D9,
ITGAE, NTS, KRT18, GAS1, LMNB2, LAMP5, KIF20A, COLEC12, BSG, TECR, PLN, PFKL, EFHD2, SVIL, GABRE, CDH1, REG1B, KDM5D, SRGN, CCL5, TYROBP, DPEP1, SCAMP4, SLC47A1, ANGPTL2,
MMP11, ALDH1A1, COTL1, NSDHL, NBL1, NPEPL1, NMU, TRPM4, STXBP2, LTF, EEF1A2, ADCY1, PDLIM3, SLCO4A1, DCK, COL5A2, KRT8, CILP, NEK2, DHFR, LEF1, PRC1, C2CD5, BTBD2, PNPLA2,
CHKB, CASP2, CALR, SUN1, CD320, ST6GAL1, DNMT1, TST, MCM6, HMGB2, G0S2, PLAAT3, CPSF1, ACAT1, PRPF4, REG1A, CALB2, GNA11, STEAP3, SLC4A2, SLC29A1, MTA1, ATP5F1D, SRRM1, RGS5,
TPSAB1, ARID1A, SCD, CD36, SLC2A3, GLB1L2, ACSL1, VWA1, CENPE, TAF15, PLIN1, KCNH2, DLGAP5, NXN, GSE1, BNIP3, NUDT9, EML3, TCAP, CYP26A1, FXYD2, ACTC1, MAP7, AKR7A3, CKM,
INSIG1, CDC7, ANPEP, YWHAE, COL6A2, HK2, TMPO, SLC7A8, HMGB3, HCK, IL7R, MXRA8, MGP, NCAPD3, PTGER3, GPD1L, TARDBP, CCL2, NELL2, TIMM17B, TLE2, INTS1, SKIC2, PRUNE2, PIMREG,
FLNC, PTP4A3, NPY, HMG20B, FADS1, LY86, ACAA2, HNRNPA2B1, PTK2B, LYN, ENO3, TTN, MB, DGKZ, LSM7, PTTG1, FCER1G, AZU1, GINS2, HSPB8, RANGAP1, LGALS1, ENG, PDLIM5, CHST2,
MDFIC, HBZ, IRF8, SCARB1, PCOLCE, HNRNPA3, MAP2K2, CKAP2, VIL1, SUV39H1, PDZRN3, MUC6, BRD3, LBR, COL5A1, NR2F1, LAMA5, MEX3D, LYL1, TNNI2, PAXIP1, SHMT1, SUB1, CTPS1, CHEK2,
ELN, H2AX, KIF15, PAFAH1B3, MAD2L1, RTN2, TPPP3, EPHB4, APLP2, MYBL2, PTMS, SSB, H1-0, GPD1, IGFBP6, TIMELESS, P2RX1, RPL39L, RECQL4, PDZK1IP1, STC1, LAT2, BIN1, GRB14

Gene list: BOP1
block of proliferation 1.  (NCBI Entrez Gene Database, 23246)
Link: https://ncbi.nlm.nih.gov/gene/23246
